ULK3 knockdown 96h PC3
Homo sapiens, Enrichr library L1000 Kinase and GPCR Perturbations

Set type: genes differentially expressed after knockdown, knockout, mutation or overexpression of the named gene
Resource: https://clue.io/

Up-regulated or higher (300):
ABCA11P, ABCC5, ACBD3, ACTR1A, ADPRH, ADRA1B, AFG2B, AFTPH, AKR1D1, ANAPC1, ANKRD10, ANKRD17, AP4E1, ARID3A, ARID4B, ARNT, ASMTL-AS1, ATP2A1, ATP2B3, ATP6V0B, ATP8A2, ATP8B3, B2M, BANP, BFAR,
BICD2, BLCAP, BLTP1, BRAF, C2CD2L, C5AR2, CALCRL, CALU, CAMK2B, CBLB, CBX2, CCL4, CCNT2, CDHR1, CDKN1A, CEBPD, CETN3, CHKA, CLEC1A, CMAHP, CNOT4, CNTN5, COL8A1, CUX1, CYP2U1,
DAXX, DCAF13, DCT, DDIT4, DDX24, DDX5, DEGS1, DGKI, DIAPH2-AS1, DPM1, DPP8, DUSP26, DUT, DYRK3, EGF, EGLN1, EHHADH, ELAC2, ELF5, ELK1, ELL, ELOVL6, EML2, EN1, FAIM,
FAM114A2, FAM193A, FAM222B, FBP2, FBXO40, FGFR2, FLT1, FOS, FOXJ3, FXR1, FZD1, G3BP1, GALE, GDF11, GJB5, GMEB2, GOSR1, GOT1, GPBP1L1, GSPT1, GUCY2F, H4C6, HECA, HLA-G, HNRNPD,
HNRNPH1, HNRNPK, HP1BP3, HPS6, HRH4, HS3ST3B1, HSPA9, HTRA1, HYOU1, IFT54, IKZF2, IQCK, IRF6, JMJD6, KANK3, KCNA1, KCNE2, KCTD15, KDM3A, KIAA0753, KIR2DL4, KIT, KLF3-AS1, KLF5, KLHL36,
KRT12, LAMP5, LATS1, LBX1, LOC100131825, LOC100287483, LOC51145, LOC647070, LRIT1, MAGEB3, MAP2, MARCHF3, MCPH1, MED17, MKRN3, MLLT10, MOCS3, MOGAT2, MSI1, MUC7, MYH14, MYL1, MYL12B, MYO1E, MYOM2,
NAGPA, NCDN, NCOA3, NDE1, NDUFAF5, NEMF, NIPBL, NKX3-2, NPBWR2, NRG1, NSD3, NTSR2, NUDT18, NUDT3, NUP93, OGA, OMD, OPN1SW, OPRK1, OR1A1, OR2B2, P2RY1, PABPN1, PACC1, PARD6A,
PCID2, PDE6H, PDPR, PEX16, PFDN2, PIK3CB, PKD2L2, PNMA2, PNPLA3, PPARD, PPEF1, PPFIA4, PPP2CB, PRDM10, PRDM14, PRKAG2, PRR14L, PRSS12, PSMG2, PTPN11, PTPRB, PUS1, PVR, R3HCC1L, RAB21,
RAB23, RAB31, RAB6A, RAD54L, RAMP3, RARB, RB1, RBM25, RBMS1, RCHY1, RECK, RFX3, RGS12, RGS7, RNF111, RNF122, RNF40, RPE65, RPL18, RPL23AP32, RPN1, RPS14, RREB1, RUNX1T1, RXFP3,
SAFB2, SCIN, SCN11A, SEC61G, SHANK1, SIRPA, SLC14A2, SLC19A4P, SLC25A42, SLC25A5, SLC3A2, SLC4A5, SLC6A11, SMAD4, SNAPC3, SND1, SND1-IT1, SNX13, SNX29P2, SOX4, SPTBN1, SSX7, STAU1, STK25, STK3,
STXBP5L, SULT1B1, SUV39H2, TAF4B, TAF5, TASOR2, TBCCD1, TGOLN2, THPO, TICAM1, TJP1, TLR4, TM2D3, TM9SF2, TNIP2, TNKS, TNNI2, TP53BP1, TPRA1, TPST1, TRAPPC6A, TRIM36, TRRAP, TSG101, TTC23,
TTLL5, TUBB6, TUBGCP4, TUSC3, USE1, VAC14, VAV3, VPS53, WRNIP1, WSCD2, YAF2, YIPF4, YWHAQ, YY2, ZBTB11, ZFP36, ZFYVE9, ZIC1, ZKSCAN5, ZNF274, ZNF286A, ZNF587, ZNF770, ZNF79, ZXDB

Down-regulated or lower (300):
DBP, SACS, EXOC7, SPATA6L, PDX1, SPDEF, KCNK10, AVPR2, SCTR, HPSE2, PTTG3P, METTL5, SPMAP2, NUDT2, FLJ20712, XRCC3, SPTB, SLC35B1, KIF4A, CIITA, COX8A, RGS11, MRPS2, PLAAT2, KCNC2,
LDHB, TNK2, DDX46, COPA, SPOUT1, RER1, NCAPG2, HIRIP3, NR6A1, RHCG, RPL32, IGH, ZFP64, LILRA1, RPLP0, CRX, RNASEH2B, STMN4, MVB12B, NR1H2, PHLDB1, ATG10, FEZ2, TRPV5, KAZALD1,
MARCHF8, ETFB, EXOSC10, PRLH, IFT88, MLEC, SIVA1, IGSF1, SEC13, SPAG7, CATSPERZ, FCGRT, CHRNE, MPL, TTPA, NXF2, PPP2R5E, TBX3, MSH6, SIT1, FBXO41, MIIP, PLAA, OR7A10, COPS4,
MELK, GET1, PHAF1, SIGLEC8, SLC35A1, CRHR2, LOC57399, APBB1, RNF186, THAP3, SARDH, EEF1AKMT2, MAP3K14, YBX3, CBR4, ARHGEF12, CCL25, ARL6IP4, ANKS1B, CNPPD1, OR1F2P, GUSB, SKP1, AKR7A2, SAMHD1,
ARMC7, POLR2I, CLCN1, OR10C1, KLHDC2, VIPR2, TMEM109, TMEM8B, FAAP100, HUNK, TSPO2, USP46, PLEKHG3, A4GALT, COG2, POU4F2, MCM3, CABP2, CSK, TRMT13, NT5M, FRMD1, IHH, LRRC42, COLEC12,
PCNA, SRR, RPS12, GABARAPL3, NSMF, GINS3, APPBP2, RNF138, OMP, SPACA1, NUDT6, RPS6, ZNF205-AS1, MPZL1, OPRL1, KLHDC4, IFNA4, SOX30, TERF2IP, LOC220077, ADAMTS7, PLK4, CFAP70, HEYL, PRPF31,
DHRS7, RPS29, ARL2, HNF1B, DGUOK, MPIG6B, NUP133, ZBTB24, BMPR1A, POLR3F, TLE6, PDIA6, CRACDL, DZIP3, KIAA0509, RAD51C, BPNT1, CELA2B, ARHGAP45, PRPH, INPPL1, TMEM187, ZP2, PYROXD1, SLC7A4,
ECD, CAST, FAM153A, EDA, PADI4, DMTN, GDAP1L1, NPY5R, CLDN9, PPP6R3, KIF2C, OVOL1, P2RY6, AURKC, GNPDA1, AMPD3, SPECC1L, ICMT, SIRT3, CCNB2, CUZD1, CNOT7, TCEAL1, RPL17, SLC2A4,
PPP2R5A, CUL4B, PRDM8, SMC1A, BCAS3, HSPA8, HDAC6, AGPAT3, NPPB, SRP72, RHBG, FASLG, PPP2R5C, CD207, KEL, LYRM1, ENTPD2, SLC5A2, PDE6A, CRYGC, SPR, RECQL, TBC1D29P, LBR, VPS13C,
HOXD12, SPC25, STK16, NAGA, RPS19, SLC11A1, PRRX2, POLR2D, DERA, SLC22A17, GUCY1B2, PTPRN, ITGAE, IGHA1, ACADS, ZFYVE26, HNF4G, SLC5A6, SPEG, CXCR3, CYP2W1, TIMELESS, SRY, SYDE1, RACGAP1,
MRS2, SRPRA, MCL1, LY6G6D, EXO5, AAMP, CDC45, TRIP11, ZGPAT, GNRH2, HDAC7, CENPN, PES1, TNP1, PIN1, TPSD1, NUBP2, ZNF816, APOM, EVX1, PZP, THOC5, HLA-DQB2, HNF4A, PSME1,
CTDP1, PPP2R3C, SPIN2A, OSBPL7, CD247, ARHGEF10L, ZNF671, DSCC1, WFDC8, KRT3, POU6F1, BCL11B, B4GALT7, SPX, RPS27, CENPI, SH3BP1, SAA3P, ANXA6, OBSCN, NKX6-1, OGFOD3, ARHGAP17, MOSPD2, C1QTNF3
